Gene list: Colon Location-Specific Composition Crypt GSE150027 1
Species: Homo sapiens
Database: Enrichr library RNAseq Automatic GEO Signatures Human
Study: GSE150027
Set type: genes differentially expressed between conditions of a GEO RNA-seq study

Up-regulated or higher (250):
ATF2, PIGK, STMN1, KIF23, STK31, AC243687.1, BMP6, SNRPE, ZNF644, CTD-3138B18.4, PDCD2, HHIPL1, SCPEP1, ICAM4, MCUB, CSTF1, SLC35B2, RTRAF, COPS4, ANKHD1-EIF4EBP3, HMGN3, KCNRG, BEX3, TTC23, TCEAL4,
GPR87, GRAPL, PRDX3, TMSB15B, C6orf52, FNBP1P1, NPL, C7, ENAH, GCAT, MRPL45, MPDZ, DLGAP5, RP9, HNRNPA1L3, CUZD1, MED20, CDKN3, GPX7, RECQL, TTC28, RP11-392E22.5, ANKRD20A1, SOSTDC1, SAMD14,
CDCA2, ISY1-RAB43, NPM2, GNL1, RWDD3, C1QTNF3-AMACR, CRIPT, ITGB1BP2, SDCCAG8, OTOA, SEL1L3, MRPL11, ATP23, C1orf50, DPY19L2, APLF, ZSCAN26, LIN52, FBXO16, NONO, MAT2B, RP11-12J10.3, HMGN5, PLGLB1, MRPS27,
MEGF11, HVCN1, MTCP1, SNX5, CTD-3092A11.1, MEI1, RP11-343C2.9, SH3BGRL, LCA5L, COMMD3, CIAO2A, GPN1, CKAP2, SLC30A3, EFCAB7, QTGAL, RP5-1000K24.2, C2orf76, ZNF483, EEF1A1P9, PPIAP22, GDF11, CBX3, PTPN2, TRIAP1,
ISCA1P1, POU6F1, TTK, AKR1B1, PAK6, UIMC1, ADH6, ILF2, COX19, RHOQP1, GLB1L, RP11-468E2.2, ATPAF1, TCAP, APLN, TCEAL8, CREB3L4, C11orf58, MORN3, LGR6, RDM1, LRRC49, CCDC25, CAND2, TGFBI,
BDH2, RASD1, SLC25A26, SNX24, RPL14P1, COCH, TEKT4P2, HMMR, NEB, ODF2, ABCB7, POT1, NSA2, TSTD3P, BLOC1S5-TXNDC5, EEF1A1P13, C10orf143, LSM5, PCM1, CYP3A7, CAPRIN1, LYRM1, ALDH7A1, MATR3, CTC-432M15.3,
CFAP36, PLXDC1, FAHD2B, CNN3, CCDC171, RACGAP1, ERGIC2, SH2D3C, RANBP9, NME2, CCDC148, LDHB, ICA1L, ZC3H7A, TRO, MRPS14, MRC2, ESPL1, ZMYND10, INTU, FAM20A, SLC4A9, ZNF615, STIL, ASB3,
PKIG, CPT1C, CCDC192, FOLH1, C18ORF21, ARL2, IFT22, HAL, ASB9, CD44, PMPCB, NRL, CWC27, SUSD4, RPS3AP5, SLC9A7, RPSA2, CRYZL1, RINL, FKBP7, COXFA4, RP11-724O16.1, CTSC, SYCP3, MRPS28,
RP11-542C16.2, TAGAP, CSNK1G1, HIF1A, ADGRB2, FAR2P2, SEPTIN5, ARL15, CNTFR, BAP1, TXNDC16, APEX1, SCN8A, FSTL4, HNRNPL, RAB13, WWOX, CACNA1D, SCMH1, LRRC36, RILPL2, ARSG, PSMA4, POU2F1, OTC,
DYM, DNAL1, AP000275.65, SEC22C, SPATS2, HAUS1, TMPRSS9, AMBP, AP2B1, LZTFL1, DTNA, POC1B, RP11-611O2.3, RP11-426L16.10, THYN1, B9D1, EAPP, IFT52, DNAI3, FUNDC1, RPL29P33, DHX40, RP11-1035H13.3, H3P16, DPH5

Down-regulated or lower (250):
ABHD17A, AC004985.12, AC006978.6, AC024937.6, AC105052.1, AC129492.1, AC234582.1, AC241585.1, AC254944.1, ACAP3, ACKR2, ACSBG1, ADAP1, ADGRB1, ADRA1B, AJM1, AL513523.1, AL513523.2, ALDH3B1, ALDH8A1, ANKFN1, ANKHD1, ANKMY1, AP4M1, APC2,
APOM, ARHGAP39, ARHGAP45, ARHGDIA, ARIH2OS, ARRDC1, ATP6V0C, B3GAT2, BCAR1, BICDL2, BLOC1S4, BMS1P12, BOLA2, BOLA2B, BRICD5, C10orf95, C17orf107, C1orf159, C1orf54, C6orf120, C7orf25, C8orf82, CAMKK2, CAMSAP3, CAPN10,
CAPN15, CCDC71L, CCM2, CCN5, CCT6A3P, CDK13, CDK14, CDRT4, CEACAM19, CFD, CHMP1B, COBL, CRIPAK, CTC-479C5.12, CTD-2192J16.15, CTTN, DADB-127H9.10, DAMA-236L13.20, DOT1L, DPY19L1P1, DSCAML1, DSTNP1, EEF1A1P4, EHD1, EIF1AXP1,
EMC6, ENPP1, EPPK1, EPS8L1, EPS8L2, FAM156A, FBRSL1, FBXL13, FERP1, FOXC1, FTH1P2, FTH1P8, GAK, GATD1, GBA2, GPR157, GRAMD4, GUSBP2, H2AJ, H4C16, HCG4P3, HGS, ID1, IER2, IGKV1OR9-2,
IKZF1, IL34, INPP5E, INSL3, KCTD13, KDM4B, KMT2B, KNDC1, LBX2, LGI4, LRRC57, LRRC74BNL, MAP3K11, MAPKBP1, MATN1, MICALL2, MICOS10-NBL1, MID1IP1, MIDN, MIF, MIR9-1HG, MLANA, MMP23B, MNX1, MROH1,
MROH7, MSS51, MUC20, MUSTN1, MYH16, MYO1G, NOL3, NONOP2, NPW, NRN1L, NSMF, NT5C, NUTM2E, OXCT2, PACS2, PATL2, PCDHGB7, PCGF3, PDPK1, PDXP, PHLDA2, PHRF1, PIGY, PKD1P1, PKP3,
PLEKHH1, PLGLB2, PMS2P10, PMS2P5, POLRMTP1, POU4F1, PPDPF, PRKCZ, PRKG1, PRR7, PRXL2B, PTPN23, PWWP2B, RECQL5, REX1BD, RHCE, RNF126, RNPEPL1, ROM1, RP11-145E5.5, RP11-274B21.3, RP11-309L24.4, RP11-314N13.10, RP11-404P21.8, RP11-45M22.4,
RP11-468E2.4, RP11-486B10.4, RP11-598P20.5, RP11-729L2.2, RP11-793H13.10, RP11-849F2.7, RP4-559A3.7, RPL13AP20, RPL36A-HNRNPH2, RPL7P23, RRN3P2, RUNDC1, RUNDC3A, SCAF1, SCAND1, SCN5A, SCX, SDHAF1, SEPTIN10, SETD1B, SHROOM1, SIPA1L3, SLC10A5, SLC15A4, SLC23A3,
SLC25A10, SLC26A4, SLC66A2, SLC7A6OS, SLFNL1, SOWAHC, SPEN, SS18L1, STK32A, TAF4, TAOK2, TECPR1, TEKTIP1, TET3, TGM1, THAP7, TICAM2, TINF2, TLNRD1, TMEM106A, TMEM116, TMEM191C, TMEM242, TMEM259, TMEM51,
TMEM70, TOR4A, TRADD, TRIM14, TRPV1, TSSK6, TTLL10, TUSC1, UNC5D, UQCC3, UQCRFS1P1, USP43, WNT10B, ZFP41, ZGPAT, ZNF169, ZNF20, ZNF316, ZNF396, ZNF469, ZNF707, ZNF747, ZNF800, ZNF837, ZNF865
